# CRCGN016_MCF10A.TP53.M_24H:J19

Organism: Homo sapiens
Source: Harmonizome dataset Carcinogenome Chemical Perturbation Carcinogenicity Signatures
Set type: small molecule perturbation
Association: gene-small molecule perturbation associations by differential expression of gene following small molecule perturbation
Measurement: gene expression by L1000 assay

nitrobenzene 102.79 um perturbation at 24 h in MCF10A.TP53.M (Carcinogenome)

Increased expression (14):
ABHD4, MAMLD1, RAB11FIP2, SNX11, TBX2, DCUN1D4, IGHMBP2, SLIT2, STX17, F8A2, NFATC3, SLC16A7, EVL, BCAS3

Decreased expression (18):
DNM1L, UBE3C, AKR7A2, SLC7A5, CLTB, RBM34, JMJD6, TUBA4A, REEP5, CD58, LINC02762, MAFF, NDEL1, AKR7A3, KRT14, MXRA7, PTPRE, SUPV3L1
